Organism: Homo sapiens
Source: Enrichr library RummaGEO DrugPerturbations 2025
Set type: genes differentially expressed after treatment with a drug or compound
Resource: https://rummageo.com/

Up-regulated or higher (137):
SSR4, FIGN, ZNF684, TOM1L1, ZNF771, ZMYND8, HNRNPH1, MIDEAS, COPB2, STON2, HNRNPH2, S100B, GPR85, EGR1, XAB2, RPL8, TTYH3, ZNF121, SLC15A4, MRPL36, MYO10, PPP1R14B, PABPC1, PRKD3, UBQLN2,
NAP1L1, OLR1, ZNF786, ARGLU1, BCL11B, PARP15, RPS4X, EEF1A1, POTEF, B3GAT3, NID1, ZNF26, TRIM13, EMP2, CDK2AP1, ZNF414, SCIN, ICA1L, AXL, SLC37A3, ZBTB20, CNKSR3, LRBA, LIPH, RBM25,
NECTIN4, DAD1, MYDGF, KIAA0408, LYPLA1, LIMCH1, RPS17, NEDD4L, PLCXD1, HIF3A, WASF3, ACVR2A, H3-3B, EXPH5, GNAS, RSL24D1, DBI, LGALS1, LDB2, SEM1, FAM181B, RPLP2, KCNJ15, UQCRB, TXNL4A,
FAM171B, SETD5, SF3B1, AP1M1, TMEM43, PLCE1, RPL19, LCMT2, RPS25, MFAP3, SEL1L, ALOX5AP, CS, HEATR3, PRDX3, DAND5, DPPA4, AMIGO3, BROX, ARL6IP5, DNMT3A, NEUROD2, APP, ANKRD12, CNOT1,
NF1, SS18L2, DCUN1D5, HLA-DRA, SLC35D2, TADA2A, NACA, CNBP, CALR, LSM5, SON, RSRC2, MLLT3, ATPAF1, BLM, DAB2IP, YWHAB, ZNG1A, NRCAM, PCDHGA10, ZFHX3, HSDL1, ZNF302, FBXO33, MYO9A,
POLR3C, HNRNPH3, GABBR2, RPL27, EMX2, HLF, DPYSL2, ATP5ME, BAZ2B, FTH1, KIF1B, MAPK7

Down-regulated or lower (137):
- ABHD2 (abhydrolase domain containing 2, acylglycerol lipase)
- ACD (ACD shelterin complex subunit and telomerase recruitment factor)
- ADGRE2 (adhesion G protein-coupled receptor E2)
- AHSA1 (activator of HSP90 ATPase activity 1)
- ANXA1 (annexin A1)
- APPBP2 (amyloid beta precursor protein binding protein 2)
- ARHGAP22 (Rho GTPase activating protein 22)
- ARL6IP6 (ARF like GTPase 6 interacting protein 6)
- ATRN (attractin)
- BACH2 (BACH transcriptional regulator 2)
- BMPR1B (bone morphogenetic protein receptor type 1B)
- C12orf57 (chromosome 12 open reading frame 57)
- CACNA1A (calcium voltage-gated channel subunit alpha1 A)
- CALM1 (calmodulin 1)
- CANT1 (calcium activated nucleotidase 1)
- CCL3 (C-C motif chemokine ligand 3)
- CCL4 (C-C motif chemokine ligand 4)
- CD63 (CD63 molecule)
- CELF4 (CUGBP Elav-like family member 4)
- CNOT9 (CCR4-NOT transcription complex subunit 9)
- CREB5 (cAMP responsive element binding protein 5)
- CRLS1 (cardiolipin synthase 1)
- CSPG4 (chondroitin sulfate proteoglycan 4)
- CSTB (cystatin B)
- DCUN1D3 (defective in cullin neddylation 1 domain containing 3)
- DDX5 (DEAD-box helicase 5)
- DDX6 (DEAD-box helicase 6)
- DNAJA2 (DnaJ heat shock protein family (Hsp40) member A2)
- DPH2 (diphthamide biosynthesis 2)
- DUSP12 (dual specificity phosphatase 12)
- ECSIT (ECSIT signaling integrator)
- EIF3L (eukaryotic translation initiation factor 3 subunit L)
- ELL (elongation factor for RNA polymerase II)
- ENO1 (enolase 1)
- ENTPD1 (ectonucleoside triphosphate diphosphohydrolase 1)
- ETV4 (ETS variant transcription factor 4)
- GOLGB1 (golgin B1)
- GRB14 (growth factor receptor bound protein 14)
- GREM1 (gremlin 1, DAN family BMP antagonist)
- GTPBP4 (GTP binding protein 4)
- HLA-E (major histocompatibility complex, class I, E)
- HNRNPA2B1 (heterogeneous nuclear ribonucleoprotein A2/B1)
- HNRNPUL2 (heterogeneous nuclear ribonucleoprotein U like 2)
- HSP90AA1 (heat shock protein 90 alpha family class A member 1)
- HSP90AB1 (heat shock protein 90 alpha family class B member 1)
- HSPA1B (heat shock protein family A (Hsp70) member 1B)
- IDH2 (isocitrate dehydrogenase (NADP(+)) 2)
- IFI44 (interferon induced protein 44)
- IFNGR1 (interferon gamma receptor 1)
- IFT27 (intraflagellar transport 27)
- IL5RA (interleukin 5 receptor subunit alpha)
- KANTR (KANTR integral membrane protein)
- KCNJ2 (potassium inwardly rectifying channel subfamily J member 2)
- KLHL7 (kelch like family member 7)
- KTN1 (kinectin 1)
- LDAF1 (lipid droplet assembly factor 1)
- LITAF (lipopolysaccharide induced TNF factor)
- LMAN2 (lectin, mannose binding 2)
- LMBR1 (limb development membrane protein 1)
- LSM7 (LSM7 homolog, U6 small nuclear RNA and mRNA degradation associated)
- MAEA (macrophage erythroblast attacher, E3 ubiquitin ligase)
- MAFF (MAF bZIP transcription factor F)
- MAP7D1 (MAP7 domain containing 1)
- MCF2L2 (MCF.2 cell line derived transforming sequence-like 2)
- MCL1 (MCL1 apoptosis regulator, BCL2 family member)
- METAP2 (methionyl aminopeptidase 2)
- MGST2 (microsomal glutathione S-transferase 2)
- MRPL11 (mitochondrial ribosomal protein L11)
- MSR1 (macrophage scavenger receptor 1)
- MT2A (metallothionein 2A)
- MZT2A (mitotic spindle organizing protein 2A)
- NDUFA12 (NADH:ubiquinone oxidoreductase subunit A12)
- NEUROD1 (neuronal differentiation 1)
- NFIB (nuclear factor I B)
- NHP2 (NHP2 ribonucleoprotein)
- ODF2 (outer dense fiber of sperm tails 2)
- OMD (osteomodulin)
- ORC6 (origin recognition complex subunit 6)
- PADI2 (peptidyl arginine deiminase 2)
- PDLIM2 (PDZ and LIM domain 2)
- PEX11B (peroxisomal biogenesis factor 11 beta)
- PGRMC1 (progesterone receptor membrane component 1)
- PHF19 (PHD finger protein 19)
- PHPT1 (phosphohistidine phosphatase 1)
- PIP4K2A (phosphatidylinositol-5-phosphate 4-kinase type 2 alpha)
- PLD3 (phospholipase D family member 3)
- POU3F2 (POU class 3 homeobox 2)
- PTDSS1 (phosphatidylserine synthase 1)
- PTPRS (protein tyrosine phosphatase receptor type S)
- RAD52 (RAD52 DNA repair protein)
- RBM3 (RNA binding motif protein 3)
- RBPJ (recombination signal binding protein for immunoglobulin kappa J region)
- REEP3 (receptor accessory protein 3)
- RNF24 (ring finger protein 24)
- RPL12 (ribosomal protein L12)
- RPL15 (ribosomal protein L15)
- RPL18 (ribosomal protein L18)
- RPL21 (ribosomal protein L21)
- RPL36 (ribosomal protein L36)
- RPL37 (ribosomal protein L37)
- RPL41 (ribosomal protein L41)
- RPS14 (ribosomal protein S14)
- RPS20 (ribosomal protein S20)
- RPS23 (ribosomal protein S23)
- RPS27A (ribosomal protein S27a)
- RPS6 (ribosomal protein S6)
- RPS6KA6 (ribosomal protein S6 kinase A6)
- RTN4 (reticulon 4)
- RUVBL2 (RuvB like AAA ATPase 2)
- RWDD1 (RWD domain containing 1)
- SCRG1 (stimulator of chondrogenesis 1)
- SDC3 (syndecan 3)
- SEC61G (SEC61 translocon subunit gamma)
- SENP2 (SUMO specific peptidase 2)
- SLC39A10 (solute carrier family 39 member 10)
- SNRPE (small nuclear ribonucleoprotein polypeptide E)
- SPRY2 (sprouty RTK signaling antagonist 2)
- SULT1A1 (sulfotransferase family 1A member 1)
- TBC1D4 (TBC1 domain family member 4)
- TCOF1 (treacle ribosome biogenesis factor 1)
- THY1 (Thy-1 cell surface antigen)
- TIMP2 (TIMP metallopeptidase inhibitor 2)
- TNPO3 (transportin 3)
- TOP6BL (TOP6B like initiator of meiotic double strand breaks)
- TRIM72 (tripartite motif containing 72)
- TXLNG (taxilin gamma)
- UBB (ubiquitin B)
- USP22 (ubiquitin specific peptidase 22)
- VAPA (VAMP associated protein A)
- VRK3 (VRK serine/threonine kinase 3)
- ZFP36L1 (ZFP36 like 1 zinc finger CCCH-type)
- ZNF154 (zinc finger protein 154)
- ZNF280B (zinc finger protein 280B)
- ZNF527 (zinc finger protein 527)
- ZNF688 (zinc finger protein 688)
- ZNF829 (zinc finger protein 829)
- ZNG1C (Zn regulated GTPase metalloprotein activator 1C)

Set: GSE239651 1 V 0 ISPINESIB HUMAN
Study: GSE239651
